Set: CPC005 A549 6H-dihomo-gamma-linolenic acid-10.0
Species: Homo sapiens
Database: Enrichr library LINCS L1000 Chem Pert
Set type: genes differentially expressed after treatment with a drug or compound
Resource: https://clue.io/

Up-regulated or higher (14):
- ABCA6 (ATP binding cassette subfamily A member 6)
- ACRV1 (acrosomal vesicle protein 1)
- AKR1C3 (aldo-keto reductase family 1 member C3)
- AP2S1 (adaptor related protein complex 2 subunit sigma 1)
- CALM1 (calmodulin 1)
- DSP (desmoplakin)
- EID1 (EP300 interacting inhibitor of differentiation 1)
- ELK4 (ETS transcription factor ELK4)
- EPB41L1 (erythrocyte membrane protein band 4.1 like 1)
- GAPDH (glyceraldehyde-3-phosphate dehydrogenase)
- KIAA0753 (KIAA0753)
- PLEKHH3 (pleckstrin homology, MyTH4 and FERM domain containing H3)
- RFNG (RFNG O-fucosylpeptide 3-beta-N-acetylglucosaminyltransferase)
- TLE1 (TLE family member 1, transcriptional corepressor)

Down-regulated or lower (51):
AFF1, ALDH3A2, ANKRD12, APOE, ARHGAP11A, ARHGEF18, ARID4B, ATXN2L, BEX4, BRD3OS, CASP1, CD81, CHAC1, CLIP1, COPZ1, CRTAP, CYP1A2, DDR2, DDX28, DTX2, EDEM3, ELN, EP300, FOXJ3, GGCX,
HFE, HUS1, IGF1R, IGFBP1, IGHM, IL17RC, IL22RA1, ITCH, KIAA0509, L1CAM, MYCBP2, NALF2, NAV2, NEU2, NOP14-AS1, OR10J1, OR1D2, PPP1R14B, PPP2R5D, PTPRC, RBPJ, SYDE1, TAF4, TANC2, XK,
ZNF148
